Organism: Homo sapiens
Source: KEA3, L1000FWD kinase drug targets library
Content: genes that change under drugs that target the kinase (L1000)

Genes (448):
EMP2, DDIT4, MLLT11, KRT20, FHL1, CHP1, MAN1A1, TFPI2, MPZL2, IRX5, GSTT2, TSPAN12, CDC42SE1, COL3A1, GRAMD2B, HSD17B4, GNPTAB, TMED9, RNF167, MAFF, SOX4, C1QA, MALT1, ECM1, TPM1,
H2AC25, NOTCH3, ZC3HAV1, NXN, CD24, GAS6, APPL2, NFYB, TNC, MGLL, RBM47, GUCY1B1, MYB, OXTR, NMU, AKAP9, PPA1, ATAD2, DGKD, PLA2G2A, TERF1, CYP4B1, SORL1, CCN2, CD9,
KRT7, OGT, S100A7, EPS8, RBM34, MICAL2, EMP3, IL6, HES1, FOLR1, TNS3, IL1RN, RAD21, RBKS, TIMM9, RAB40B, RSL1D1, NPTX1, EGR3, CIT, HMGB3, FXYD3, CDC42EP3, LOX, LTBP2,
TUBA1A, YWHAE, PAPSS2, ZBBX, WDR45, IVD, ACSL3, ARL6IP5, CTSB, ZBTB16, CNDP2, WIPF1, H4C3, TFAP2B, TMPRSS3, CHST15, PBX1, ENAH, ALDH1A3, ST6GALNAC5, FKBP5, SNCA, HGF, SHB, GPNMB,
COPS7A, DDAH1, SOS1, PLAAT4, CDH1, GADD45B, DOCK4, EGFL6, AZIN1, NBL1, TBL1XR1, MNS1, IGF1R, CRIM1, ADRB2, HIVEP2, CD59, MFHAS1, MANSC1, PSD3, C1S, SCNN1A, HNMT, MBOAT7, THBD,
SPRR3, ASS1, TRIM16, RRAGD, CRYM, N4BP2L2, SLPI, ACKR3, NUSAP1, OLFML2A, LPAR2, CHPT1, PCK1, CEACAM6, NOX4, NEK7, ID1, TNIK, PRPF4, NBPF10, CYP26B1, ALDOB, DPP4, ROBO1, CUL5,
TCF4, ENOPH1, CCNB1, RNF128, HOXC6, ERBB3, PLEKHA5, MT1G, TMED3, ACSL1, ANXA6, ENTPD1, IL33, PTPRD, H2AC8, ETS1, ST3GAL5, GREB1, OAS1, ATP1A1, CD3D, MYLK, CNOT4, F12, TUBB6,
CD163, ARNT2, CXCL6, TGFBR3, RGS1, IRS2, IFITM1, MAP1B, CTPS1, LDLR, NAMPT, ESRP1, BBOX1, AXL, RGS5, DBI, NUAK1, NOVA1, BMP4, CYP4F8, PRUNE2, S100P, NIBAN1, KDM5B, TFAP2C,
SLC27A2, PICALM, TNFAIP6, MT1F, DNASE1L3, GRB14, CLIC4, AKR1B10, TAGLN2, BTG1, ABCG2, SERPINA5, MAPRE1, DAAM2, CD320, PRKAR1A, PIEZO2, PLAT, YTHDF1, ISG15, SETBP1, HLA-DOB, RAD51AP1, CEACAM5, MSLN,
CETN2, BNIP3L, PDZD2, CASP6, SORBS2, CD1C, H2BC8, KRT18, E2F2, NEFH, STMN2, TLE4, FKBP1A, DDHD2, CLU, ITGB5, SOX9, MAGEA6, SVIL, TACC1, BMP2, PFKFB3, B4GALT5, MFAP5, TGFB1,
CXCL2, ALDH1A1, SALL1, INHBB, RASGRP2, SOX2, CEP57, SULF1, CHI3L2, LRRC17, IGHD, FRZB, SASH1, TOR1AIP1, RASGRP3, AHCY, CCL5, SCGB1A1, CXCL12, TPPP3, SFTPD, CHORDC1, IGHM, KRT23, JMJD6,
SLCO1B3, OAS3, LRRC23, THBS1, GAP43, DNAAF1, CAPZB, SLC2A3, MMP7, SFRP1, KCNMA1, GSTA1, GLB1, ZDHHC6, CLDN10, LIPG, KLHL24, MTSS1, ALDOC, SMURF2, EFNB2, THBS2, PIK3R1, AKR7A2, IGF2BP2,
TDO2, SRI, PLSCR3, STMN1, LEF1, SLC39A6, PDZK1, BLOC1S1, CROCCP2, TMT1A, AGO2, HMGCS2, DCN, ARSL, CD8A, FBXL12, STOM, GGT1, CCL4, KRT19, PLAAT3, PAX5, ARPP19, IFI44L, DIDO1,
STC2, MAB21L2, ZNF24, CDC42BPA, DHRS7, BST2, NRP1, FADS3, HERPUD1, HOXB2, HSD11B1, SERPINB1, IGFBP3, STEAP1, IL17RB, PIM2, SFTPC, VAT1, MMP12, CXCL5, CREB5, PTX3, NEDD4L, CXCL1, CDKN2C,
CTBP2, GRIA2, SERPINB2, MEF2C, IDH1, PTN, VCL, CST3, SMAD3, GALNT7, PINK1, TBC1D8, TG, RPL10, WT1, GPX2, HHIPL2, KIF14, INHBA, IFI6, DUSP10, CHI3L1, CCN1, NANOG, GLUL,
AGT, LUC7L3, CD55, CES1, PAK2, KLRK1, RPS11, H3C10, TSPAN8, MIA, DIAPH2, MAOB, BPTF, ENO2, PRSS23, CXCL9, KLRC3, THY1, ATP5F1D, FSTL1, CRISP3, COL14A1, GUCY1A1, NEU1, NFE2L1,
CD44, NPTX2, GEM, NID2, FGFR2, TUBA4A, TM4SF1, NADK, KLF6, XYLT1, AKR7A3, CHIC2, VLDLR, TENM1, CMAHP, TIMP3, FBLN2, MOK, CD40, SYNGR3, EEF1A2, HGD, GRN, HSPG2, MAGEA3,
ID3, DIRAS3, IFIT1, CYRIA, SST, CASP7, NKX2-2, SLC30A1, FAIM2, TK1, NEFL, PCDH9, CYFIP2, PPOX, FRMD4B, DKK1, MT1E, BANK1, H1-2, HHEX, CNR1, PGAM1, PRF1

Set: CDK2.GSK3A.GSK3B CPC006 A375 24H:BRD-K59184148-001-04-2:10
